SUCNR1 knockdown 96h HEPG2
Homo sapiens, Enrichr library L1000 Kinase and GPCR Perturbations

Set type: genes differentially expressed after knockdown, knockout, mutation or overexpression of the named gene
Resource: https://clue.io/

Up-regulated or higher (300):
AAK1, ABCB8, ABCC10, ABCC2, ABCG1, ABHD18, ABR, ACTL7B, ADAMTS5, ADCYAP1R1, AJAP1, AK2, AKR1C4, ALDH7A1, AMELY, ANG, ANKRD36, ANP32E, AOAH, ARHGAP26, ARHGEF11, ARHGEF12, ARHGEF28, ARID4B, ART4,
ASIC3, ASMT, ATP5F1A, ATP5F1D, ATP6V0A2, ATP6V0E1, ATP9B, BAZ2B, BFSP1, BLZF1, BRF1, C4BPB, C8A, CACTIN, CALD1, CASKIN2, CASP8, CAVIN1, CBLL1, CBX1, CCL17, CCNK, CDC40, CDHR1, CDK5R2,
CEP43, CHCHD3, CIRSR, CLIP1, CPEB3, CPPED1, CR1, CSF2, CXCL2, CXCR5, CYP2A7P1, DAPP1, DBP, DCAF13, DENND4A, DENND5A, DENND5B, DLC1, DNAJB14, DNPEP, DOCK2, DR1, EEA1, EEF1A1, EEF1G,
EIF1B, EIF5A, ERCC8, ERICH1, EVX1, FAS, FASTK, FASTKD2, FBL, FBXL18, FDXR, FER, FJX1, FN1, FOXD1, FOXL2, FSCN1, FXYD7, GADD45A, GAS2, GCN1, GMPPA, GOLGA2, GOLGA4, GOLGA5,
GOLPH3, GPC1, GSTA4, GTF2A1, H1-4, H2AC15, HAB1, HABP4, HADHB, HCN2, HEMK1, HLA-DRB4, HOXA6, HOXB5, HRC, HS3ST3B1, HSD3B2, HTR5A, IBTK, IDE, IFNA6, IFT25, IFT88, IKZF1, IL3,
INPP5F, IRF3, ISOC2, JAK2, KAT5, KBTBD2, KCMF1, KCNAB2, KIF2A, LBX1, LCE2B, LIMK1, LOC440792, LRRC49, LYPLA2P1, MAFK, MAMLD1, MBNL2, MCF2, MCOLN1, ME2, MED16, MED24, MEOX2, MGC2752,
MIPEP, MKRN3, MRC2, MTRF1L, MUC3B, MYH15, MYL12A, NAA35, NABP1, NACA2, NAV3, NEMF, NME3, NOP16, NRG2, NUP214, NUP54, OGFRL1, OPN3, OTUD4, P2RX3, PAPOLG, PARP3, PCNX2, PDZD7,
PHF20, PIPOX, PKN2, PLA2G6, PLCE1, PMS2P2, POLR3B, POLR3G, POM121, PPM1A, PPP2CB, PPP2R2B, PRKCG, PSMD10, PYGO1, QTGAL, RAB8A, RAD52, RAN, RASSF1, RBFA, RBM26, RBP1, RCAN3, RDH8,
REV3L, RGS6, RHOA, RNF216, RNF220, RNF6, RPL13A, RPL21, RPL23A, RPL27, RPL30, RPL39, RPL41, RPL7A, RPL9, RPLP0, RPLP1, RPS10, RPS12, RPS13, RPS15A, RPS18, RPS19, RPS23, RPS24,
RPS29, RPS4X, RTCA, RWDD3, SCAMP3, SCN11A, SCN5A, SCNN1G, SCTR, SDHAF3, SELPLG, SEMA3D, SERPINB5, SFI1, SH3PXD2A, SIRPG, SLC12A4, SLC22A3, SLC25A44, SLC49A3, SMAD2, SMAD6, SMC5, SMIM14, SNX29P2,
SP2, SPAST, SPG21, SRPK2, STAM2, STOM, STXBP3, SULT1B1, TAF1A, TBC1D22B, TEC, TEP1, TESMIN, TEX261, THBS1, TIMM23, TMEM53, TNXB, TPSG1, TPT1, TRAF3IP3, TRAPPC8, TRIO, TSR1, TTC38,
TTC4, TTLL5, TUBA3C, TUBGCP5, TXN2, UBC, UBP1, URGCP, VRK2, WAPL, WDR41, WDR45B, WSB1, YARS1, ZBTB7A, ZFAND5, ZFP69B, ZIC4, ZKSCAN5, ZNF224, ZNF334, ZNF408, ZNF688, ZNF7, ZSCAN12

Down-regulated or lower (300):
ABI2 ACTA1 ADAM20 ADAT1 ADD2 ADRB3 AIP AQP8 ARHGAP24 ARSB ATOH1 ATP6V1G2 B4GALNT1 BAZ2A BMP3 BMPR1A BSN C14orf132 CADPS2 CALB2 CALHM2 CALU CAPN10 CASQ2 CBLN1
CBX5 CCDC134 CCDC30 CCL16 CCL5 CD40LG CD44 CDC25C CDH22 CDH9 CDK3 CDKN2A CEACAM4 CELA2A CENPB CES1 CFAP70 CHRNA6 CIDEC CILK1 CKAP4 CKAP5 CLEC4E CLTC CNNM1
COL3A1 CORT CRABP1 CRLF2 CSTF2 CYB5R1 CYLC1 CYP7B1 DAPK2 DELE1 DLG3 DNAJC8 DOCK9 DPY19L4 E2F1 EDDM3B EEF1E1 EIF4EBP2 EPHA5 ERMAP EXO1 EXPH5 FAABTP FABP2 FAF2
FAM234B FAM66D FBLN2 FGF23 FGFR2 FILIP1L FIRRM FLJ20712 FNDC8 FOXRED2 FRK GAB1 GABRA6 GABRG3 GDF15 GDPD2 GFOD1 GJA8 GLYAT GMEB2 GMNN GPR45 GPR50 GRM1 GSE1
GTPBP3 GUCA1B H2BC13 HCFC1 HESX1 HIRIP3 HIVEP3 HLA-DRB6 HNF4A HNF4G HSF1 HTR1D HUS1 IBA57 IHH IKZF2 IL22 IQSEC3 IRS4 JPH2 KANK3 KCNA10 KCNMB2 KCNMB3 KIF25
KRT36 KRT8 KRTAP5-9 L2HGDH LGALS14 LIN7B LINC00652 LOC100134713 LOC100507284 LOC100507619 LOC79015 LRRC37BP1 LRRC41 LRRK1 LSAMP LY9 LYZ MADD MAN1A2 MAP3K19 MAPKAPK5-AS1 MCM10 MED15 METAP2 MGAT4C
MINDY2 MLLT10 MMP19 MOGAT2 MON1B MPL MRAS MRPL48 MTMR11 MYH6 MYO9A MYOZ3 NAA11 NCKIPSD NCOA3 NEURL1 NFS1 NHLH1 NOL9 NOS1 NPY2R NR6A1 OR1A1 OR5I1 OTUB1
P2RX4 P2RX5 PART1 PARVA PCDHA9 PCDHGB5 PDE2A PHLDA1 PIGL PIM1 PITX3 PKD1 PKD1L1-AS1 PKDREJ PKP3 PLCB1 PLCD1 PLIN2 PLK4 PLPP1 POM121L9P POP1 POU6F1 PPP1CB PPP1R12B
PRAMEF11 PRKACG PRSS22 PSMD11 PSMD2 PTCD1 PXDN PXN QPCTL R3HDM1 RAD54L2 RECQL5 RENBP RFPL2 RFPL3 RGCC RHBDL1 RHO RORB ROS1 RPN1 RPS6KB2 S1PR1 SCAI SCARB2
SCUBE3 SEMA7A SERPINF1 SGCG SH3GL2 SHCBP1L SKA1 SLC10A2 SLC13A4 SLC17A7 SLC18A2 SLC39A9 SLC5A7 SLC68A1 SLC6A5 SLC7A8 SNUPN SPAG11B SPAG7 SRCAP ST14 ST8SIA3 STAU2 TAC3 TAGLN
TAPBP TCP11 TDG TIMCC TIMELESS TMEM140 TMEM40 TMEM41B TMEM59L TMOD1 TNNC1 TNP1 TOP6BL TPD52 TPTE TRIM10 TRIM23 TRIM31 TRMT9B TSPO2 TUBA1A TUBA8 TUBB3 TUBGCP4 UBASH3A
UBE2L6 UBE2O UBOX5 UBR5 USP21 VBP1 VEGFA VEGFD VPS52 WDR25 WDR74 WIZ WSCD2 XRCC2 XRCC4 YWHAZ YY2 ZHX3 ZKSCAN3 ZNF132 ZNF133 ZNF248 ZNF384 ZNF544 ZSWIM1
